# BRD-K54256913_MK-1775_A375_24_h_1.11_um

Organism: Homo sapiens
Source: Harmonizome dataset LINCS L1000 CMAP Signatures of Differentially Expressed Genes for Small Molecules
Set type: small molecule perturbation
Association: gene-small molecule associations by differential expression of gene following small molecule perturbation
Measurement: gene expression by L1000 assay

Increased expression (51):
- CSTA (cystatin A)
- SERPINB5 (serpin family B member 5)
- FXYD5 (FXYD domain containing ion transport regulator 5)
- 1060P11.3
- HERPUD1 (homocysteine inducible ER protein with ubiquitin like domain 1)
- PHGDH (phosphoglycerate dehydrogenase)
- AMIGO2 (adhesion molecule with Ig like domain 2)
- SNAI2 (snail family transcriptional repressor 2)
- DCN (decorin)
- MTHFD2 (methylenetetrahydrofolate dehydrogenase (NADP+ dependent) 2, methenyltetrahydrofolate cyclohydrolase)
- PDGFRA (platelet derived growth factor receptor alpha)
- TGFBR2 (transforming growth factor beta receptor 2)
- TPM2 (tropomyosin 2)
- MMP7 (matrix metallopeptidase 7)
- PSAT1 (phosphoserine aminotransferase 1)
- SARS1 (seryl-tRNA synthetase 1)
- LAMC2 (laminin subunit gamma 2)
- XBP1 (X-box binding protein 1)
- ID4 (inhibitor of DNA binding 4)
- YARS1 (tyrosyl-tRNA synthetase 1)
- SLPI (secretory leukocyte peptidase inhibitor)
- KRT17 (keratin 17)
- SERPINB4 (serpin family B member 4)
- TPD52L1 (TPD52 like 1)
- PLBD1 (phospholipase B domain containing 1)
- WARS1 (tryptophanyl-tRNA synthetase 1)
- KLF5 (KLF transcription factor 5)
- KRT6B (keratin 6B)
- CBS (cystathionine beta-synthase)
- CEMIP (cell migration inducing hyaluronidase 1)
- PXMP2 (peroxisomal membrane protein 2)
- SLC7A11 (solute carrier family 7 member 11)
- TGM2 (transglutaminase 2)
- TRIM16 (tripartite motif containing 16)
- PLCB1 (phospholipase C beta 1)
- GPATCH8 (G-patch domain containing 8)
- ATF4 (activating transcription factor 4)
- SLC1A4 (solute carrier family 1 member 4)
- F3 (coagulation factor III, tissue factor)
- TXNIP (thioredoxin interacting protein)
- ASNS (asparagine synthetase (glutamine-hydrolyzing))
- CITED2 (Cbp/p300 interacting transactivator with ED-rich tail 2)
- DEPTOR (DEP domain containing MTOR interacting protein)
- LAMB3 (laminin subunit beta 3)
- DPYD (dihydropyrimidine dehydrogenase)
- VPS28 (VPS28 subunit of ESCRT-I)
- KRT16 (keratin 16)
- ABCC3 (ATP binding cassette subfamily C member 3)
- KRT6A (keratin 6A)
- SERPINB3 (serpin family B member 3)
- PLSCR3 (phospholipid scramblase 3)

Decreased expression (36):
PFKFB3, CCND2, MXRA7, ASPN, ACSL3, HELLS, EPHX1, GLIPR1, ACKR3, NEDD4L, CEP15, FGFR1, PEG10, RPS11, PRKAR2B, CREB1, SLC5A3, SORL1, TACC1, RBM47, CLU, TTC39A, LTB, HSD17B11, FASN,
SUZ12, HMGB3, KPNA2, BCAP31, PON2, VTCN1, PRKACB, PDGFRL, HSP90AA1, NRIP1, PGRMC1
